IRF7 OE HUMAN GSE37828 CREEDSID GENE 1146 UP
Homo sapiens, ChEA3 benchmark signatures

Content: genes that go up after a single transcription factor is knocked out, knocked down or overexpressed (GEO study)

Genes (353):
TIRAP, CYC1, HNRNPAB, TIMM13, TAPBP, TOR3A, SUMO2, TIMP2, PSMC1, LGALS3, TNFAIP2, MMP3, NADK, DOCK9, GLRX5, PSMA7, MRPS6, DOHH, CDK18, CAMK2G, MSLN, SNRPG, IFITM3, TPI1, COXFA4,
TPT1, SMDT1, TAGLN2, ODC1, TNFRSF12A, PPP1R18, SRSF2, DAP, PSMA2, ATP5PF, KPNA2, CTSH, MED24, COX6C, PPAN, TIPIN, DUSP6, ANXA5, ACTG1, PLAUR, PPP1R14B, ZWINT, PALS2, ANXA3, TK1,
VDAC2, ATP5PD, GPX1, LY6E, POLR2E, ZFAND2A, LLPH, RAPGEF3, PKM, PSMC5, PCYT2, TPM4, MYL6, SHISA5, S100A4, DEGS1, CRIP1, EIF3G, UQCRFS1, PSMA6, ORC6, TMEM40, EHD4, GBP3, CD44,
HSPE1, S100A6, NRP2, DUSP7, EZR, PHB2, POLR2F, ADIPOR2, TMA7, IER3, FAU, HNRNPA2B1, SLCO4A1, SLC25A39, CSGALNACT1, PCOLCE, AGRN, RRM2, PSMD3, EIF2AK2, PSMC2, ITPR3, SLC25A5, PPIB, CHCHD2,
FAM162A, ANK1, PPP1CA, EFHD2, WFDC2, OGFR, GALE, ERH, GNG5, DAZAP2, CDC37, SUB1, BST2, NDUFB7, PSMB8, COX8A, PCNA, CST3, TUBA1C, IFI27, ARHGAP22, IFIT1, PSMA5, CKS1B, EIF3B,
HMGB2, PHC2, HSPA5, NHERF4, VTI1B, COPS9, DNAJC15, LTBP3, AHSA1, ACTR3, EIF4H, MRPL13, PSMD12, ADGRG3, UBA52, CLIC1, EIF3L, MCM6, VDAC3, SLBP, EIF1, SACK1H, ZYX, SLC25A4, USP18,
PCBP1, LMNA, MT2A, MYOF, SLC2A1, COX4I1, DCTPP1, NOP56, GCAT, MRPL14, CHCHD10, POMP, OAZ1, TXN2, NMI, KRT7, MAX, YWHAH, MT-ND4L, PARK7, LCP1, EXOC3L4, PSMB3, IDH3A, H2AZ1,
SPPL2B, EHD1, LDHA, S100A10, WWTR1, AP1S1, LASP1, SNRPF, ELOB, POP5, MRPL51, ST3GAL1, NDUFB9, PSME1, HAP1, CXCR3, SRM, COX7A2, NOP58, HSP90B1, PSMB4, NEDD8, ARHGDIB, LGALS3BP, HSPA14,
HMGN2, DDX39A, FBXO2, DYNLL1, PLP2, GSTP1, ARHGDIA, SDHD, PROCR, IER5, AKT1, NPC2, ITGB4, OAS2, ECM1, WDR1, FXYD5, IFI44, GPC1, SNRPC, MDH2, CFL1, MRPL42, PGK1, SNRPD3,
COX6A1, ELOF1, PRDX1, PSMB10, MAN2A1, ELK3, RTP4, HSPH1, TM4SF1, NUDC, MED10, UQCR11, PTGS1, MCM5, CYCS, NDRG1, NDUFS7, B2M, COL8A1, ANP32B, PLSCR1, ISG15, OAF, EPHA2, CAPG,
NME1, BIRC5, FASN, NUP85, TMEM109, RBMXL1, HMGA1, TRIM47, MYL12B, ATP5PO, MRPL20, TPST2, COX5A, PBK, LRRC58, PRMT2, TPM3, BOK, SH3BGRL3, HELZ2, PTMA, RAN, MCM3, HSPD1, LGALS9,
ANXA1, ESD, PDAP1, COX5B, PRKCSH, NDUFS5, RPIA, CRELD2, MRPL12, PLS3, COX17, TDRD7, NUCLEOLIN, MIF, PTTG1IP, CISD1, DDX24, KRT8, GAS5, DUT, RHEB, HSP90AA1, APRT, DEPTOR, NUDT9,
NOP2, ANAPC5, DEK, AMD1P2, TUBA1B, EIF4EBP1, CRYBG1, ERP29, UCHL5, LDLR, S100A11, CNBP, NDUFB8, ENDOD1, EIF5, STARD3, CTSB, LYPLA2, SOD2, SRI, TSLP, CCT5, SLC39A4, STAT2, TUBB6,
IFI35, CACYBP, LAMC1, RPS27L, PARP10, NDUFA5, CTSL, EMP1, PDCD6, PSMB5, XAF1, LYAR, UCK2, ATP5MK, TIMM17A, GCHFR, TOMM5, LAMP1, PPID, PGAM1, OLFM1, TUBA4A, RANBP1, ARPC1B, PPA1,
HDAC1, IRGM, PLET1
